CRCGN009_HEPG2_24H:M21
Homo sapiens, Harmonizome dataset Carcinogenome Chemical Perturbation Carcinogenicity Signatures

kepone 5.3 um perturbation at 24 h in HEPG2 (Carcinogenome)

Set type: small molecule perturbation
Association: gene-small molecule perturbation associations by differential expression of gene following small molecule perturbation
Measurement: gene expression by L1000 assay

Increased expression (20):
- CHMP6 (charged multivesicular body protein 6)
- MAP7 (microtubule associated protein 7)
- INTS3 (integrator complex subunit 3)
- UBQLN2 (ubiquilin 2)
- ST3GAL5 (ST3 beta-galactoside alpha-2,3-sialyltransferase 5)
- GATA2 (GATA binding protein 2)
- LCN2 (lipocalin 2)
- CIAO3 (cytosolic iron-sulfur assembly component 3)
- CYCS (cytochrome c, somatic)
- DYRK3 (dual specificity tyrosine phosphorylation regulated kinase 3)
- ABCC5 (ATP binding cassette subfamily C member 5)
- SFTPB (surfactant protein B)
- DIPK1A (divergent protein kinase domain 1A)
- INPP1 (inositol polyphosphate-1-phosphatase)
- IKBKE (inhibitor of nuclear factor kappa B kinase subunit epsilon)
- RXYLT1 (ribitol xylosyltransferase 1)
- CHAC1 (ChaC glutathione specific gamma-glutamylcyclotransferase 1)
- OR1F1 (olfactory receptor family 1 subfamily F member 1)
- ICAM1 (intercellular adhesion molecule 1)
- GPER1 (G protein-coupled estrogen receptor 1)

Decreased expression (28):
- IARS2 (isoleucyl-tRNA synthetase 2, mitochondrial)
- DNM1L (dynamin 1L)
- RALA (RAS like proto-oncogene A)
- TLR4 (toll like receptor 4)
- BLCAP (BLCAP apoptosis inducing factor)
- ATP6V1D (ATPase H+ transporting V1 subunit D)
- CDC20 (cell division cycle 20)
- LDHD (lactate dehydrogenase D)
- ARID5B (AT-rich interaction domain 5B)
- TLCD3A (TLC domain containing 3A)
- IDH1 (isocitrate dehydrogenase (NADP(+)) 1)
- MAP4K4 (mitogen-activated protein kinase kinase kinase kinase 4)
- CDC25B (cell division cycle 25B)
- TLE1 (TLE family member 1, transcriptional corepressor)
- NGRN (neugrin, neurite outgrowth associated)
- CDKN1B (cyclin dependent kinase inhibitor 1B)
- RNF167 (ring finger protein 167)
- FAIM (Fas apoptotic inhibitory molecule)
- CAB39 (calcium binding protein 39)
- ZNF586 (zinc finger protein 586)
- MIDEAS (mitotic deacetylase associated SANT domain protein)
- HSD17B11 (hydroxysteroid 17-beta dehydrogenase 11)
- CCNB2 (cyclin B2)
- ACOT9 (acyl-CoA thioesterase 9)
- ERC2 (ELKS/RAB6-interacting/CAST family member 2)
- HYOU1 (hypoxia up-regulated 1)
- SNX11 (sorting nexin 11)
- OXA1L (OXA1L mitochondrial inner membrane insertase)
